Organism: Homo sapiens
Source: Enrichr library RummaGEO DrugPerturbations 2025
Set type: genes differentially expressed after treatment with a drug or compound
Resource: https://rummageo.com/

Up-regulated or higher (1500):
CERS2, MOGS, ADPGK, YIPF4, SRD5A1, TIMM21, ZSCAN22, GIGYF2, CAMSAP2, B4GALT1, CPSF7, RPRD1B, KCTD13, EIF2S1, BAG1, PLCXD2, HSPA9, RNF114, DEDD2, MAP3K9, HEG1, UXS1, WTAP, MMAB, STRN4,
SRP68, NOAZFP, FXR1, RELT, HJURP, PCGF1, HSPA4L, TM4SF1, ATAD2B, MAPRE1, MARCHF6, TENT4B, ZDHHC9, ALDH18A1, EIF4E, RNF216, LRP8, GMEB2, CNNM3, SLC25A25, YBX3, ZSWIM6, NCBP2, LINS1, NAMPT,
C1orf198, RBBP5, ADAT2, SPRED3, NKIRAS2, LEMD3, C5, SFPQ, HUS1, HLX, FDFT1, USP32, CEP104, SNU13, FAM120AOS, VCL, ZNF79, ZBTB40, PAICS, TRIM16, TIAL1, SLC30A6, SLC35F6, RPN2, COIL,
TEX10, BAZ1A, ITPRID2, CNOT4, BRIP1, POLR1D, PRRG1, RIOX2, LMTK2, ALPK2, TRAFD1, QKI, NAT8, IL11, SURF4, PSME3, SLC12A7, CLN8, TJAP1, POLR1B, HBEGF, MAK16, DDX47, TBL2, ZNF778,
SELPLG, TADA2B, CTTN, ZNF319, PRPF38B, PITPNA, RNF138, TOR1AIP1, SND1, GCLC, MACC1, ADO, DHX34, GATAD1, RAPGEF2, AK2, ATXN10, SLC39A14, CLCC1, KDM2A, STC2, SOWAHC, MCU, SSR3, SPECC1L,
ZC3HAV1, PHLPP2, REXO4, C3orf52, RPIA, HMOX1, ATPSCKMT, NMT2, RBM48, OXSR1, TOB2, SSR1, PLPBP, NLE1, CSRNP1, PRDM2, LDLRAD3, SEC61A1, DGKE, TOLLIP, BPNT2, ATXN7L3, DR1, SESN2, RAB10,
PDCD7, POLR1E, JMJD6, CPSF6, AOC2, CREB3L2, UBQLN1, RAN, KCMF1, SLC71A2, NSUN2, FUBP3, FTH1, PPARGC1B, GPC1, LRRC37A3, NQO1, CHMP1B, HSPD1, SLC30A7, MRTO4, SQSTM1, AKAP17A, ARFIP2, RNF41,
ZNF217, NKIRAS1, UBASH3B, FYTTD1, TMEM87A, QRICH1, SPNS2, MYADM, MIX23, EIF2A, ATP9A, MYO10, ZNF57, NTN4, ZNRF3, PSMA5, SMNDC1, SEC24A, LCAT, CAMLG, SLC20A2, SPRING1, URGCP, DCP1A, LRRC8B,
POFUT1, CEBPG, POU2F1, TMEM209, TAF13, MAPK8IP3, HERPUD1, TRMT44, PITHD1, XPO6, MYT1, MTHFD2, MAFG, TRAM1, KLHL21, NOPCHAP1, PDP2, RXYLT1, PGRMC2, KCTD10, MYOF, COASY, TWNK, ALG11, SLC15A4,
FTSJ3, MICB, HIPK3, ARL8A, DNAJC3, PPIB, ZCCHC10, SART3, SCAF4, DESI2, EWSR1, LIF, PAWR, ANKRD46, KBTBD8, FOXJ2, ENTPD7, MCL1, COQ10B, POMK, RC3H2, GALNT10, SPTY2D1, CCT5, MRPL32,
EVA1C, HSPA8, ZFAND2A, IKZF5, SLC35E1, INSL4, TNFRSF10B, NDUFA10, NPLOC4, ADGRA3, BRPF3, CFAP410, BET1, BRF2, ZNF343, ZNF805, DNAJC2, MARVELD2, LARP4, TBPL1, GFM2, ZNF143, DKC1, CDK12, NPC2,
MCOLN2, ZNF699, TMEM185B, MAX, PANK2, RRP1B, ULBP3, SLC5A3, CD274, MED10, TACR1, AKAP8L, KCTD5, DNAJC7, SCARB1, FICD, MED13, SFT2D2, RHEB, FBXO28, CCT4, SELENOS, GSR, THAP2, NCSTN,
SLC1A5, ALG2, YARS1, EDEM1, ASXL1, ACACA, KDSR, NEU3, SLC25A37, MCFD2, MSMO1, SH3RF1, SNAPC1, SDHAF2, TIMM10B, MAP1LC3B, STT3A, SHQ1, MYC, SLC31A1, NUS1, RYK, COLGALT1, FOSB, SOCS4,
NFX1, OXNAD1, KPNA6, WDR75, IL6, DGCR8, GPCPD1, DNAJA1, NCR3LG1, CCT7, AJUBA, SEC24C, ITGA9, TMEM97, TPM4, PLOD3, CHRNA3, SRP14, SEC24D, SPRYD7, PRPF38A, WDR3, CCDC196, SPCS3, NAP1L4,
UBAP2L, RGMB, AKIRIN2, MORC2, CIAPIN1, UBE2D3, BYSL, ZP3, ZNHIT6, PPP2R2A, URB1, NOLC1, GBX2, SEC14L1, KLHDC4, RND3, HSPA13, PTPN11, UNC119B, KIF9, ALOXE3, OSBPL1A, B4GALT5, CAMKK2, IPPK,
UAP1, ZCCHC4, DHX33, WHRN, AMOTL2, WDR20, ERO1B, GOSR2, PIP5K1A, CDC25A, ARPP19, SEC31A, PPME1, AZIN2, HSPH1, PCYOX1L, PHF13, CASP7, STARD7, SEL1L, TTC19, MICAL2, TMEM47, CLASP1, SETD5,
BAG3, HUS1B, NNAT, ADARB1, DDAH1, PPP1R10, HSPA4, EIF1B, SRPRB, P4HA2, SLC39A7, RDH10, PITPNB, PLAGL2, FAM3C, TMEM214, HIVEP1, NECAP1, BID, ZNF326, CENATAC, METAP1, RANGAP1, EIF3J, ZNF800,
NPC1, CCNJ, EDN1, TBC1D20, VCF1, MIS12, RAP1GAP2, PMEPA1, ZFR, GRAMD1B, GRPEL1, SLC37A3, TGFB2, NAT9, TMEM168, ZNF469, UBC, XPOT, EIF2S2, GALNT2, KRCC1, TDRP, MLEC, MED20, RNF145,
KLHDC10, SLC9D1, TFB2M, CCDC127, SLC25A17, EYA3, FKBP14, ZBED4, TBP, GZF1, TET3, QRICH2, JADE3, AKAP12, AVEN, TYW1, MED6, SDC4, ADAM17, MED30, TTC17, PLK3, ZIM3, PELO, DNAJB4,
ATF3, NFE2L3, LRRC8D, ASAP1, FGFRL1, PPIC, HSD17B7, TXLNG, UNKL, CPEB3, FAM174A, PDPK1, ZNF672, ATP2A2, QSOX2, MYL12A, SERINC5, ACTR3, ABCC3, PAIP2B, CHAC1, GPRC5A, ZNF35, SLC1A3, VSIG2,
CHPF2, LAMB3, ETFDH, CCT2, FABP4, ZNF281, ATP6V1D, OSBPL11, MFHAS1, AFAP1, ZNF275, ATG13, ATXN2, CCDC149, CCDC85B, PPM1D, FAM177A1, DNAJB1, TRIM26, BRD2, PGK1, POLR3D, SOD1, CMTM4, SLC35B1,
MAFF, ZNF329, TUFT1, RFLNB, TEAD1, DDX56, RNF146, MYO1D, IKBKG, SNRK, MGAT5, EDC3, ACSL1, NOP56, VCP, GOPC, PTP4A2, ZRANB1, HIC2, CCNY, OSBP, ZNF232, TMED10, SCML1, MFAP3,
GTPBP4, FBXO30, KLHL12, NUDT19, NOL6, TFE3, DCTD, LRRC8C, FNIP2, PPAN-P2RY11, TYW3, SRGAP1, OSER1, VPS37A, SERTAD4, CDV3, FAF2, NOTCH1, MPZL1, USP42, CRTC3, LMO7, KCNJ14, SIK3, SLC39A6,
CAP1, SCML2, SELENOI, CLDN15, NRBF2, HSPE1, ZFAND3, NDEL1, EXOC8, SINHCAF, RER1, RAB12, DVL3, FBXL6, GEMIN4, NLK, LRCOL1, ZNF7, FHL2, PDIA6, COL4A2, MEF2D, DNAJB9, CTPS1, SAR1B,
PCDHB16, WAPL, SLBP, SDE2, YTHDF2, DCAF1, TSPAN3, RSBN1L, GABARAPL1, CHRNA5, VWA3A, NKAPD1, WT1, TSC22D2, ZNF250, CLIP1, MYH9, ANTXR1, P4HTM, TPD52, LATS2, GPAT4, ERRFI1, RBM14-RBM4, KIRREL1,
DNAJB2, B4GALT3, TSHZ1, AIRIM, CREB3L4, GDF15, RNF11, PRAME, KRT80, CELF1, PSTPIP1, KPNA1, CCT6A, BRI3BP, CFH, HSPA6, ISG20L2, CALU, MTCH1, CEACAM19, TMBIM6, LRRC8E, PXDC1, SLC41A1, NR4A3,
TTYH2, ZDHHC5, TACSTD2, SLC7A6, GTF2B, PWWP2A, ALG1, TMTC2, M6PR, GYG1, WTIP, ZFP91, UBE2W, SNX3, PGF, STARD13, PPP4R2, CMTR1, LIMS1, MTARC1, TGFA, IQCJ-SCHIP1, UBE2A, ANKRD1, ZNF592,
NAA50, TSPYL2, GOLPH3L, ACHE, SAR1A, HAPSTR1, PDRG1, ATP6V1A, TMEM132A, MAP3K21, MAPKAPK5, RPL26L1, COA6, DLC1, RPL7L1, JOSD1, KLHL8, CDH2, USP7, CLDN7, TLK2, HEMK2, ATF4, CSGALNACT2, ADM,
SH3YL1, LYSMD3, LTAP1, CUX1, MTMR3, RUBCN, C8orf33, PURB, YY1AP1, DCUN1D3, MIURF, SYNJ1, GPR157, EZR, RRBP1, PIR, MECP2, PIM3, TULP3, GDI1, ABL2, VAPA, NXF1, EN2, POLR3C,
TMEM115, RBBP4, UTP14A, ZNF473, MRPS35, HDIP1, TMTC1, PIGW, YRDC, TMEM268, AZIN1, JADE1, TPD52L2, PEX19, DUSP14, PDLIM5, SPINDOC, TSLIG3A, CBX5, NUP153, SLC16A1, WDR53, LAP3, WDR43, KCTD6,
MYPN, RAB32, SUPV3L1, KIAA0232, STX12, CLCF1, PTRH2, VAV2, E2F6, ANKRD13C, CHMP7, NIFK, ELOA, ITGB1BP1, NSUN4, ETF1, CALD1, MTPAP, PLOD2, MAEA, CDC6, PFKM, TMED2, PPP1R13L, RAB21,
DCTN5, PKN2, RTN4, BOD1, PSMB1, PEA15, ZNF200, LSM11, IST1, DIABLO, TRAF3, CNST, NAT10, NF2, JAG1, ZNF627, MSN, CNN2, BZW2, PTGES3, ATL2, WWC2, WWC3, FUNDC2, FKBP4,
NUP58, ATG12, MORF4L2, FAM168B, FOXN2, GBP1, OSMR, SETD7, SELENOK, NFXL1, ATP6V1E1, SEH1L, FLVCR1, RNASE3, SERTAD1, PVR, PARD3B, SRXN1, SS18L1, ATP6V1C1, SLC35D1, NAA16, ARIH2, ACSL4, EIF4A1,
RAB1A, RRN3, GPN1, GNB1, PPIL1, FOXD4, DNAJC5, HSPA1A, BRIX1, PRMT3, CANX, RRAS2, ADCK2, AHSA1, ESYT2, NKPD1, RSL1D1, CSTF3, CHORDC1, PRRC1, MSMP, CNBP, SLC49A4, KDM6B, ARF1,
REST, SENP5, ATP6V0A2, PDXK, MAPKAP1, ZDHHC3, SBDS, NOL10, BTN2A1, SLC25A21, CMIP, MISO1, METTL4, NT5C2, NFKB1, OSBPL10, FAM120A, SIX4, TCP1, LRIF1, DYNC1LI1, PA2G4, DCUN1D2, WDCP, DUSP12,
ACBD3, CKAP4, FOXC1, SLC35D4, COPS8, ZNF773, PPP6C, NMNAT1, STK17B, UBIAD1, NUP188, VAPB, PMAIP1, KLHL18, WBP11, CENPO, TXNDC5, PSAT1, MAFK, BICD2, ICOSLG, TMEM50B, TEAD4, UCK2, NDUFV3,
KANTR, HSPA5, DMGDH, ELAVL1, EPHA2, SMAD1, HIBADH, GPR25, STX3, MAML1, NEDD4L, P4HA1, LARP1, ERP44, SYVN1, TRAF6, TICAM1, SERP1, KICS2, CACHD1, PUS3, MARS2, PPP2CB, COA7, MBOAT7,
KEAP1, FKRP, ALG8, NELL2, PDIA3, ST6GAL2, TTI1, DNAJB6, CPB1, UTP25, NIPA1, WDR45B, COG3, LMAN2L, TAF3, SAMD4A, PRDX1, TIGD6, DUSP5, CRELD1, PCF11, GBE1, KCTD11, TMEM201, SPOCD1,
TMEM64, NUFIP2, ZNF317, TM9SF4, KHNYN, KMT2D, GOSR1, SLC25A38, TMEM156, ACTN1, STBD1, LRRC66, UFM1, PRR14L, ACOX1, PSPN, BCAR3, PSPC1, ST13, CACFD1, PSMD11, EMC3, IL18BP, SRPRA, CRK,
LIN52, CORO1C, GGA2, NPTN, CENPL, DERL1, RMDN3, PPP2R1B, RBM4, AP1G1, COL4A1, AKR1B1, UBE2H, ZNF398, ZNF791, YWHAG, GNA13, ANGEL1, UBE2D2, VDAC2, MANF, PCYT1A, MRPL18, ELL2, ITPKC,
CRELD2, MTDH, YIPF6, TMEM41B, PRRG4, ACTG1, DLST, INAFM2, CDPF1, UBE2K, SEC22A, ZNF276, SEC23B, BAG2, TOX4, ZNF586, GFOD2, RBM39, WDR82, CCDC117, TRIM4, ARF4, GTF2E1, GLYR1, ZPR1,
UTP3, SMCR8, TUBE1, LSM12, FAM216A, PPP1R15B, CCNE1, USP22, DYRK2, CERS6, FRMD6, TMEM170A, AK4, IL7R, ELL, MAIP1, MRPL45, TOMM20, AGPAT5, QTRT2, YY1, SLC1A4, PHF8, AGO2, SAMTOR,
ANKLE2, LETM1, RNF121, SLC23A1, KLF7, EXT1, TOMM5, IRGQ, UBE3C, SERPINE2, SMURF1, HIPK1, SQLE, STK39, UMPS, MACIR, RNF4, FSTL3, FOXJ3, PUS1, ZNF614, PTS, ZNF862, NFKB2, PLEKHB2,
FAM193A, SLC19A2, UGCG, BACE1, DGCR2, SKI, MYL12B, ANXA5, MXD1, ZNF562, UBE3A, SRF, G3BP2, CYP51A1, PPP3R1, MTRFR, TATDN2, TEX2, SRGN, SON, PDXDC1, B3GNT2, ZBTB11, MOCS2, CDC42SE1,
GEMIN5, FERMT2, ENY2, GLIPR1, CHST15, SLC39A9, EAF1, MICA, AP3M1, POLR2D, EIF5, PHLDB2, RBM23, RPUSD4, PDE12, METTL16, SLC25A32, TULP4, LARP1B, ACTR3B, SLC35A2, FAT4, UBE2N, SEC14L3, APLP2,
EARS2, LCT, ELOVL5, GPBP1, ARIH1, SLC22A5, HHEX, CGAS, DEGS1, POLDIP2, FLCN, SETD3, KDM6A, ZKSCAN2, DNAJB11, ZBTB43, ZBTB49, ELOC, CSRP1, COL6A6, EID3, SLC35E4, DNAJA4, ATP6V1G1, ZNF337,
BANP, WDR26, RHBDD1, PODNL1, HSPA1L, PIGF, KMT5A, UBE2Z, NKX1-2, CD55, CCDC142, EP300, NOM1, MARS1, AMIGO2, SLC33A1, SMAD3, OTULIN, RSRC2, GABPB1, ANKRD42, SNX19, DDIT3, SYDE2, ADIPOR1,
SARAF, OSBP2, BNC1, SUMF1, ZNF548, MARCHF4, TES, EMG1, PHAX, NCK1, KDM7A, DENND3, TXNDC11, ATP6V0B, IL12A, PPID, NELFCD, CXCL8, CCN2, UTP11, EPDR1, TOP3A, PPP3CA, COLEC11, DERL2,
LARP4B, PICALM, ABHD4, PDIA5, SLC7A11, TENT4A, TMED6, COPA, YTHDF1, TRIM11, VKORC1L1, PRKD2, MMGT1, C1orf52, SH3BP4, LYAR, HSPA1B, TPST2, HCCS, SKIL, ZNF609, EIF4EBP2, XBP1, GJA1, HSP90AA1,
RRP7A, YOD1, ANKRD40, METTL13, EIF3A, DUSP16, JPT2, NCDN, GRSF1, NDFIP1, PKNOX1, RBM15, CDR2, FBXO45, SF1, GARS1, DEDD, LPAR1, TMEM33, ETS2, STAM, ANXA3, MIMS1, NR4A1, NDUFAB1,
FIP1L1, NLN, GID4, CEPT1, PRPF4, ZFAND5, PSEN1, TICRR, TDG, VDAC1, MAP3K14, XPO5, KATNAL2, YKT6, IGHMBP2, ZNF227, SRSF7, PPTC7, LRP12, RRAD, PNO1, ZBTB34, SDF2L1, NDFIP2, PRNP,
CLDN1, CALR, TMED7, ZCCHC8, SAV1, HNRNPAB, CHSY1, C8orf76, RMND5A, RAB7A, PDCD11, SAFB, DFFA, ARK2N, NTN3, ITGB5, SUSD6, TRIM27, GOLT1B, LSG1, PRDX5, FZD5, THBS1, TXNL4B, FOXO1,
ABCF2, SSH1, COX19, APP, CBLL1, PUM3, GADD45B, MTCL1, AMMECR1L, MAGT1, MSX1, PPP1R15A, ZNF574, NFS1, BRD1, STIP1, MSL2, UGDH, GABPB2, GPHRA, SIAH2, SMG8, ZNF142, DUSP3, AK8,
THAP10, BDNF, METAP1D, ASNS, MINPP1, ZUP1, SERTAD2, GTF3C4, THSD4, DAPK3, EI24, GTF2IRD2B, MRRF, IP6K1, TNFRSF10A, CBFB, FARP2, ARMC10, AVPI1, HSP90AB1, PPIF, EIF2AK3, NAF1, DCUN1D5, RUSC2,
RELB, GOLGA3, GNL2, ZNF77, LYRM1, ABHD3, MPHOSPH10, TTC4, TSPYL1, PLIN4, ZNF16, EHBP1, TMX2, PWWP3A, ARL14EP, TMEM184A, ULBP2, TMEM127, ADIPOR2, CSNK2A2, USP36, GFPT1, PYDC1, RPN1, OR51M1,
TP53RK, PPRC1, CCT3, ZXDB, EIF1AX, SLC7A5, MUL1, USO1, RBSN, NDUFAF4, AGFG1, HAUS2, NXT1, TRIO, CRIM1, IRX2, B3GALT6, HYOU1, MED26, FNDC3B, WHAMM, MALSU1, TRMT61A, DDX24, GOLGA2,
GFOD1, TBCCD1, ZNFX1, MPV17L2, GSPT1, TMED5, ATP13A3, CREM, UBE2J1, RC3H1, AMFR, KDELR2, L3HYPDH, URB2, TRNAU1AP, SLC7A1, TIMM17A, ACTRT3, IFFO2, ZFTA, RCN1, UBE2B, CTSL, SRSF8, OSGIN1,
ZNF814, TXLNA, TMEM263, TXNRD1, FEM1C, BHLHA15, ZNF622, RABGEF1, ZMAT3, SLC3A2, TANK, TERF2IP, NKRF, ZNF764, EIF4A3, RBM12, HSP90B1, WDR1, IDH3A, DYRK1A, PDIA4, E2F3, HKDC1, SAMD4B, BAZ2A,
CSTF1, DPF2, TSC1, TM2D3, ZCCHC3, SUGT1, ABRAXAS2, EIF1AD, CACYBP, FST, STK35, WFIKKN1, CEMIP2, IGF1R, NOCT, EIF3F, SF3B6, TMED7-TICAM2, GCLM, S100A1, VMA12, GPR176, LOC102724428, AEN, TESK1,
STK40, CHST11, TAF4B, CHIC2, INPP5A, PARD6B, NOP16, TMEM39A, AKIRIN1, PRDM10, HNRNPF, FHIP2A, DENND5A, PKP4, BCL2L11, SMIM13, ERN1, EIF1, HIGD1C, ACO1, THAP6, FGF13, RALA, CCDC59, ZBTB2

Down-regulated or lower (1461):
WDR76, INTS4, PLCG1, IFI44L, GLUL, SLC19A1, RFX5, RFX2, DNTTIP1, ELAC2, VPS11, IRF5, HOXA2, PLEK2, SERPIND1, ELL3, COL4A6, BNC2, WNT9A, KHK, HOXB13, RHOV, CENPF, PRAC1, HSD3B7,
FBXL2, CDKN3, GKN2, KLF12, ZWINT, SPTAN1, MYPOP, LIAT1, METTL24, POLR3B, FER1L6, H1-0, ANKRD16, ARSJ, MYH10, COG1, MIDEAS, IGSF9, CDC25C, THRAP3, FAABTP, TSEN2, NOVA2, CNTNAP3B, SEMA6C,
IL27RA, SLC30A1, EPHA4, DBR1, ITGA5, ODF2L, PRR3, BMF, B3GNT7, RIPK4, SPEF2, THYN1, ELP4, LAMC2, MBNL3, STIL, BBS10, MRPL19, TBL1X, WDR19, TCIM, SLFN5, EPHB3, EPOR, EGLN1,
ARAP1, ARL4A, SHTN1, AMACR, GNG2, RASA4, TNFAIP2, MBOAT1, MAML3, C4orf33, DNM3, TNS1, ZNF488, TSPAN5, GAS2L3, GTSE1, KDM1B, SPRED2, CORO2A, CCL28, KLF13, RNF213, HNF4G, PPM1M, MTMR9,
AHNAK2, COX18, TAF6L, PTGFR, CBR3, DNMT1, GRID2IP, IL22RA1, MKNK1, RFC4, BTN3A1, IL17RD, EML6, FITM2, RGS12, CCDC24, LINGO1, PPIL2, MGA, FAM171B, FGF17, RET, PPARA, CPNE8, DTNBP1,
L3MBTL3, ZFYVE19, ANO9, DNAJC18, LRRC1, PHC1, SLC45A3, APH1B, MARF1, MADD, SYNJ2, HERC2, TADA2A, SPC25, APOL2, SUSD3, ANKLE1, TFAP2A, SANBR, HEY1, PIGU, UBE2Q2, JAG2, ARAP3, ARHGEF40,
ZNF860, MYH16, VDAC3, CYP27A1, COMMD3, NUP85, ITGB8, NRK, CBR4, RBM43, SATB1, C1orf210, OTUD6A, DGKA, TRIB1, DSC3, GCNT1, CDK14, NSUN5, SORT1, ZNF575, DIP2A, P2RX7, PDZD2, STARD9,
RLN2, SLC12A6, HNRNPC, PTPN6, CLIP2, DUX4, AGO1, CXXC5, ADGRE2, ZNF783, ZNF185, GALT, PHF21A, KIF1B, ABLIM3, ANKRD36, RBM4B, KCNMA1, TCF19, ZNF395, RBM45, ARHGEF3, PKIA, SLITRK4, SOX4,
PECAM1, CARHSP1, PLXNB1, TONSL, TNS2, NAB2, LRRN2, ARHGAP45, SUFU, ZBTB26, SH3PXD2B, CCNA2, NOL4L, CTTNBP2NL, PTTG1, DNAJC22, ARPIN-AP3S2, CNIH3, ACP6, CCZ1B, FRMD3, H2AC6, PHC2, GRPR, NDRG1,
ADAT1, PTGR3, DAB2IP, WDFY1, PTGER2, AHNAK, ACBD5, KIF11, STAT2, ONECUT3, LRRC45, DMBX1, ABCG1, ELF3, RNF182, SVIL, COL1A1, DYNC1I2, SOX9, FMNL3, NAP1L3, PIK3R1, SP100, WLS, LXN,
PLPP3, POU2F2, KLHL7, TSC22D3, PBX1, LPAR5, GHR, RPS6KA1, XKR8, MAP1B, SPC24, OSBPL7, CAMK2G, ARHGEF16, ADGRF4, NAPEPLD, FHIP1A, ARHGAP26, DCAF11, TRIM6-TRIM34, CLDN4, RAB27B, TIPE1, BTN3A3, CYTH4,
AP5S1, STAU2, CACNG8, CCDC91, FRMD4A, PDLIM4, ARHGAP12, SEMA3A, ZMYM3, ST3GAL1, ENC1, TCEAL1, ARHGEF6, SSTR5, GLI2, IL6R, RTEL1, NSMCE4A, OR5T2, TRIM46, EFNA3, POLH, CASKIN2, DVL2, SH3BP2,
HOOK2, RBBP9, CDIN1, TCAF1, MPP2, PDK3, TFDP2, PKN1, DNAJC17, HCAR1, TMSB15C, RBPMS, NAV1, RAC2, CCDC39, EIF2B2, VEZF1, NFIB, NIT1, ADD3, GRIPAP1, QARS1, USP54, COL9A3, MECOM,
ARL6, ADH5, ZNF385D, BAHCC1, CDKN2C, GPR161, OSBPL6, LYPD1, GMNN, ELOVL6, RNF31, STXBP5L, TRIM65, USP2, FGD3, WWTR1, CYB5B, PLCXD3, ZNF22, BECN1, TNRC6B, S1PR3, FSBP, MAGED4, NRBP2,
TYMS, PBX2, TTLL11, MPP3, C6orf141, IQSEC2, HOXA11, ZNF251, MTMR10, CRYBG1, MOB3B, PTX3, HILPDA, ATXN3, TFB1M, NDOR1, BCL6, ARHGAP31, TMEM14A, CABYR, GFY, CFL2, WSCD1, P2RY2, ARHGAP18,
CTHRC1, FOXA1, AXIN2, BRINP2, TGFB3, HDAC8, PARP4, LLGL1, UXT, SEMA4B, L1CAM, SEPHS2, OTUB2, FNBP1L, CREG2, KIFC1, ZNF544, ZCCHC24, VASH2, C14orf39, GIPC3, SLITRK6, DDB2, FBXL16, DNER,
DNMBP, SH3TC2, NFIA, CEP192, KCNE3, PLIN2, AGFG2, PTGES, PDK2, CXCL6, SLC37A2, C2orf68, NCAPD2, GTPBP2, FAM50B, INSYN2B, ORAI3, EPHA1, WDR6, LMBRD1, BBS2, TRA2B, KANK2, ING4, DNMT3A,
CARD6, ARVCF, NTHL1, PCNA, CHST2, FMN1, SCRN1, ARL4C, PLXNA2, VEGFC, INPP5E, HOXB6, MRTFB, GM2A, SORL1, PARP12, PFN2, DNAJC12, TRIM59, HOXA13, IKBKB, CYP1B1, BBS9, CSF1, POC1A,
ASB9, MTSS1, NUF2, PDE4B, SPRY1, LOC102724023, LPXN, ELFN2, FLVCR2, AMDHD2, ZNF784, FLII, RHNO1, EFR3B, KIF13B, PTK2, RPS6KL1, SOX13, ZNF415, FAM13A, RFC2, SYNDIG1, LMNB1, CNRIP1, CDCA7L,
TANC2, SAMD5, PATZ1, KIF15, SIPA1, ANKRD13A, LIMD2, TTC28, NREP, PIK3R3, HOXA6, TRIM45, PABPC5, DIS3L, ASF1A, DEPDC1B, GPER1, LFNG, TOP2A, S1PR5, ZFHX3, PSEN2, TMEM223, PPARG, KPNA2,
LGR4, NEIL3, DENND2B, VSTM5, GMPR, METAP1, MAT2B, TIAM1, RNASEL, CAV1, PSRC1, MPG, RASSF3, ADAMTS15, SLIT2, SPRY2, TRIM38, RASL11A, MAT2A, MXD3, SMYD2, RBM47, HOXA5, SMAP2, ABCC10,
CCDC71L, IL1B, PALM3, MT1X, RGS3, TNFRSF19, STX1B, TFPI2, SERPINB1, PITPNM3, IL33, TEDC2, PLK4, THG1L, ZCCHC9, PLEKHA5, FHDC1, TNNC1, MEST, HSD17B2, LRRTM3, TP53INP1, ZHX2, TRABD2B, DDHD2,
CCDC134, TUBB4B, CCDC125, DCBLD2, IGSF9B, UHRF1, NRP1, ATF7IP, RNF144A, FANCD2, SYNM, CCDC88C, OPN3, HIP1, RTL8B, ANKRD50, ERBB3, HAS3, PRKCD, YPEL3, EPB41L4B, PDHB, SYTL2, ARMC9, RBBP8NL,
ARHGEF19, INPP4B, RTN4R, PDCL, HELZ2, KIF20A, ATXN1, TMEM63A, GJB2, ZNF618, PRKCSH, LRRC20, NPAS2, SAMD9, EXOC2, HEXIM1, PSD4, PTER, LRRC10, NSFL1C, KIF4A, TJP2, RASSF8, CNTRL, ARL14,
FAM168A, H6PD, HIVEP2, LRIG1, SHROOM3, KLHL38, MRPS35, SLC16A14, ACVR2B, SPTLC3, DGAT2, NTNG2, EPB41, GVQW3, CAPN5, HOXA9, LRATD1, DLGAP5, KRT19, SPAG5, ARL6IP5, PROCA1, TIMELESS, CENPI, LDHA,
DHTKD1, ZRANB3, SFMBT1, STEAP2, AURKA, CNPY4, TXNIP, PRICKLE1, FSIP2, ABCA1, CRYBG2, CFAP20DC, USP18, FBXL7, SMARCAL1, ICAM1, PAQR8, PRPF40B, SHFL, EPHA7, PARP2, EFL1, LMO4, CHTOP, DENND2A,
SYTL4, DEMA1, DUSP13A, PTPN3, TLE1, SIPA1L2, PAX9, MAPK13, ELOF1, CCDC15, AURKB, TCP11, FERMT1, TSPAN15, SAMD12, KCNB1, BHLHE40, CCDC68, NEK2, RBFOX2, HOXC13, KRABD2, LPAR2, GRB7, EPS8L2,
COL16A1, DTX4, PLIN4, MIS18A, CCNB2, ITPR1, TRMT2B, SULT2B1, DSPP, PTPRU, ZNF33B, TRPS1, SNX21, HNRNPR, CXCL1, TCTN2, NEURL1B, FAM161A, IDH1, ERICH5, ZNF302, FOXP1, FGFBP1, HPS3, DENND11,
SLC2A10, CCDC57, TNFAIP8, FBXO34, SH3RF2, PRDM8, HEMK1, TNFSF15, SHANK2, RCCD1, RALB, NR2F2, CHAF1B, NFE2, VAMP1, EID1, UCN2, ANK3, TMC5, DCAF12L2, HEXIM2, EEIG2, SFI1, TENT5C, SHC4,
GINS1, IL24, FOXA2, CDH11, DAB2, FRMD5, OTULINL, MAML2, TLR6, UAP1L1, BMP4, DENND5B, PTPN12, PTK6, MPZ, NID2, TRIM21, ACCS, ZNF738, RAB20, SPTBN1, TNXB, PLEKHN1, COL6A3, BTNL9,
ISY1-RAB43, JRK, SERPINE1, AFAP1L1, KLF11, SAMD9L, PIP4P2, ZBED2, KIAA0040, PDPR, LPIN3, SERPINB6, CCNG2, BUB1, POF1B, HDAC11, TENM3, DRC4, BUB3, ITPKB, EGR2, MARCKS, ZMYND8, DSCC1, ARHGEF4,
SSH2, HES2, TUBGCP5, ITSN1, ABLIM2, NHS, CCDC80, VPS39, OAS3, NGEF, JAK2, AKNA, DROSHA, KCTD12, OGG1, RECQL5, LAMB1, NID1, SNPH, TCHP, MREG, YEATS2, FAM43A, GDPGP1, GSDME,
RIMKLA, EPN3, DPF3, ARF6, ESRP1, TPRG1, STON2, SLC25A12, FHOD1, ANKRD6, FAM76A, RTN4RL1, MINDY2, DRAM1, TRIB2, SYTL1, ZNF362, CARMIL1, MBD5, MLLT3, TMEM218, CLMP, SFXN3, ZNF69, CASP6,
ARHGAP28, FAM124A, KIF12, MAPDA, C2orf15, TRIM9, FUT8, TET1, HOXC6, CLDN11, EHHADH, PRSS36, TRANK1, CALB1, MAGEF1, PFKFB4, CMBL, E2F7, IFIT1, PCMTD1, WIPF1, SUOX, LPAR6, CDK10, MVK,
APPL1, GTF2H4, PPP2R5D, MKS1, LMNB2, KIAA1217, FZD2, WDR7, CEP70, GRB10, NUMA1, CRISPLD1, CAPRIN2, LYPD6, SEPTIN6, MIPEP, ADAMTS20, NEK1, SLC35F3, CELF5, TDP1, SHMT1, VDR, VRK2, CPEB1,
SIX3, KCNK1, LETMD1, ADPRH, TLE4, ASH2L, PKHD1, KIAA1549, SIRT3, BTG1, STEAP1, HMBS, NPRL2, NXPE3, DOP1B, KRT15, TDRKH, EPHA5, IFT27, KSR1, SNX29, SOX21, FBN1, DUSP4, TTC31,
ETV5, BUD13, PLEKHA7, PHLPP1, MED12, ANAPC4, SIRPB1, DHRS3, ARHGEF37, FZD8, ZFYVE28, LGR6, KIAA1549L, MAMLD1, AGPAT4, OAS2, TMT1B, MINDY4, DTD1, GNG11, GPD1L, TMEM92, ASAP3, SPTSSB, CFAP91,
CACNB3, ETV6, PLSCR4, TRIM69, ELMO2, ARHGAP24, TRIOBP, KLHDC2, MRE11, TUBB2A, CEP250, ESM1, MEIS2, RGS7BP, FRRS1, CDCA7, FOXRED1, USP13, MFSD6, EGFR, PHF19, IFIT5, KRTAP11-1, PIP5KL1, SPDEF,
PLAU, TRERF1, GINS4, IMMP2L, SEMA7A, NCAPH, RUNX2, NR2F1, PSD3, LINGO2, GRHL2, NDP, CDK9, CLMN, ZBED8, FAM9B, HMGB3, KLHDC8B, CSRNP3, NEFL, PER2, SPRED1, CEP131, ESPL1, PRR15,
CYB561D1, TRAPPC12, YAP1, EEPD1, LRATD2, TCEA3, PPP4R4, OSCAR, DAGLA, SP8, KIF22, NOD1, GNB4, BLACAT1, TUBB, PYROXD2, RFFL, SPEG, CCDC9B, NR2C1, RETSAT, SASH1, PAIP2, RAB3D, SOX7,
ABRAXAS1, LAMA4, PHLDA1, FOXL1, TDRD7, MMP1, GCA, SLITRK5, BTN3A2, PLK1, GPAT3, BUB1B-PAK6, DLX1, SLC4A11, PARP9, NCKIPSD, RASSF4, CC2D2A, MAST4, RHOT1, CARD10, PTPRJ, FAM20C, PEX11B, CCNJL,
NRG2, ZNF318, KCNJ8, OTX1, LONRF2, FYN, HMCES, ACSS2, PIF1, PLPP6, GK, TGFBR2, LOXL2, NRIP1, CD44, EFNA1, STAT6, HAS2, FGD6, HOXC10, CAND2, MKI67, KIF18A, RASSF2, GBA2,
HSH2D, NAV2, SEPTIN10, FAM161B, UNC13D, CCNB1, PCDHA5, RSAD1, PRR27, PLEKHG4, ATG16L1, SKA3, PLEKHG5, RAPGEF5, SAP130, JCAD, CEP162, HMGA2, PLEKHA6, ATXN7L1, EML1, NIM1K, ANKRD22, AOX1, NDC80,
CDCA3, MILR1, SHROOM2, HMGB2, NRROS, CROT, KCNJ10, DDX39B, SRSF4, IRAK1BP1, TMEM254, B3GALT5, WNT7A, GPR39, NPY2R, RALGAPA2, NIF3L1, POLR2A, LMBR1L, HEATR6, PRR11, PGPEP1, SLC35E3, RHOU, C1orf21,
NACAD, NINL, RTKN2, SLFN13, DCLK2, PBXIP1, GLCE, CCDC69, RAD51C, MYO7B, ETV1, STX1A, RANBP6, FAM111A, ID2, SENP7, GPR17, NDRG3, AGL, SCNN1G, NSD2, GRTP1, GRK5, KSR2, SLC40A1,
STX7, APCDD1L, RCAN3, TMEM60, PDE4A, PLEKHG2, SHISA2, DCAF16, FBXO36, PPCS, BRD3, TPX2, PHACTR4, SHH, VTN, NYNRIN, CYBC1, KCNN4, EOMES, FBXO43, YWHAH, PPFIA4, SH3PXD2A, APAF1, CCDC77,
ACBD4, CTPS2, WIPF3, TCEAL8, SALL2, TUBA1A, COMMD3-BMI1, NBEA, ZNF827, APOL6, LIX1L, IFT38, GPRC5C, DDX17, SYNE3, NCKAP5, SSBP3, OPRL1, PLCH1, ZBTB38, MSL3B, CLSTN1, ATP2B4, IL7, TP53BP1,
KIAA0753, ZNF512B, MCC, NR3C2, PEG10, MCAM, MAP3K12, ANTXR2, TMEM154, MNS1, LIFR, HEATR3, DIXDC1, CMPK2, IVD, B3GNT3, PNMA1, TLCD5, BDH1, ERV3-1, ADGRF1, PEAR1, EFNB1, IFI16, ARRB1,
FKBP15, RORA, PLEKHA2, AMOT, KLF6, TSPYL5, MOCS1, SARS2, WDFY2, ZFYVE26, RIMS3, HOXA10, MKRN2OS, FAM131B, B3GALT4, DNMT3B, PTPN23, MEOX1, ZNF608, NAT14, TUBGCP3, MAP4K4, PCDH20, HOXD1, STRIP2,
RAB29, SPATA2L, AQP3, CBX7, DOCK11, LAMP5, SIPA1L1, MMP11, PSMD5, CDCA8, ESRRG, UBL4A, LMX1A, SCN2B, NRP2, MMS19, SERPINB5, CHD6, RNF138, NFRKB, ALPK1, IL1RN, SLC20A1, IRF2BPL, MGAT5B,
TBC1D1, TMEM45B, COL4A5, KAT6B, PIK3C2B, ZNF212, COG2, IFT22, TCF7L2, PMP22, RGL3, PITX2, CCNG1, CYB5D1, ANXA2R, CCN3, HIVEP3, TWIST1, TNFRSF11A, MAP2K6, STARD5, RIPK2, LAMA5, HDAC6, HOMER2,
STIM2, HOXB3, PWP1, NBPF15, EIF2AK4, ZNF365, KIF13A, RIN2, ARHGAP35, PLEKHH1, IKBKE, IMMT, PACSIN3, ATP2C2, CCDC112, CATSPER2, MEAK7, TP53I3, SEC14L2, STAT1, TMCC3, TNS3, IRS1, LPAR3, RNF220,
PARP10, CCDC136, TBX3, CREB5, BHLHE41, CHML, CXCL5, MTFR1L, ZNF491, PCDH18, NBPF1, ARHGAP9, RTN4IP1, CAVIN2, QNG1, CEP164, CXorf38, PPIP5K1, HS3ST5, DLK2, PIMREG, IFIT3, DEF6, IL4R, GLYAT,
IRF2, MTOR, SACK1A, ACIN1, ANP32A, MCM4, SLC16A2, GALM, ZMIZ1, PALMD, PKN3, MX1, RASA3, ANKMY2, ARID5B, BDKRB2, CELSR2, MAP3K5, TNFRSF25, PGBD1, GPR4, ZFP64, WNT5A, TBC1D2B, MICALL2,
CCRL2, CCNA1, FZD4, DUSP6, SLC26A6, FMNL1, MMACHC, SELENOP, SRR, AGR2, TNIK, DMAC2L, MED11, SH3D19, NTSR1, CCDC102B, FLRT3, PTPRA, BCOR, PM20D1, IFTAP, SEPTIN8, USP3, CXADR, KIF2C,
ZNF641, EHF, EHMT2, TNS4, CDKN2B, CHD4, ZNF248, APLN, TENM4, CCBE1, SPATA7, PIGC, SMAD6, HNRNPA1, COL13A1, KCTD15, GPSM2, GLI3, REXO2, MAVS, PCLO, PAG1, KDR, PLSCR1, RNF207,
PRKCH, ZC4H2, DISC1, IKZF2, FAM131A, THRA, NECTIN4, IQGAP3, MTHFD1, XRN2, PAX6, CDC20, TRRAP, PSIP1, E2F2, KNL1, F2RL1, TP73, ATIC, PPFIBP1, SMARCC2, STRBP, KCNH8, GLIS1, IRF2BP2,
TBC1D8, H3-3B, TMEM44, ATAT1, PRC1, DHFR2, RWDD2B, FAM81A, DBNDD2, PRPF38B, RAB17, MATN2, KCNF1, GTF2I, ASAP2, IFT46, COL5A2, PHOSPHO1, ERC2, MNMIP1, ARHGAP6, CDC25B, GSE1, PTHLH, CTDSPL,
CCDC28A, XIRP2, DHDDS, SPAG16, CNKSR1, HBP1, SRGAP2, ACACB, ADAMTS16, APBB2, FBXO24

Gene list: GSE48812 0 V 1 SULFORAPHANE HUMAN
Study: GSE48812
